Set: Analysis Co-Treatment Gsk126 Pomalidomide GSE147320 2
Species: Homo sapiens
Database: Enrichr library RNAseq Automatic GEO Signatures Human
Study: GSE147320
Set type: genes differentially expressed between conditions of a GEO RNA-seq study

Up-regulated or higher (250):
ABCA1, ABHD17C, AC013461.1, ACO1, ACVR1B, AFDN, AGRN, ALDH4A1, ANXA2, ANXA4, ARFGAP3, ASB13, AUTS2, AXIN2, B4GALT1, BACH2, BCR, BMAL2, BMP1, CAMSAP2, CARMIL3, CCDC50, CCNY, CD59, CDCA7L,
CELF2, CGN, CHD7, CHML, CLGN, COQ8A, CORO1C, CRAT, CREG1, CRTC3, CTD-2192J16.17, CTDSP2, CTIF, CTNNA1, CTSB, CXADR, DDAH1, DENND5A, DEPTOR, DGAT2, DIP2B, DLGAP4, DMXL2, DNMBP, DOCK9,
DSTYK, DUSP3, EHD3, ENDOD1, ENHO, ENTPD6, EPHX1, EPOP, FAM156B, FAM171B, FBXO2, FBXO25, FHIP2B, FKBP1B, FLNB, FMNL2, FNIP2, FYN, FZD3, GAA, GALNT1, GALNT10, GLI3, GNA12, GNAZ,
GNG2, GOLGA2P10, GOLGA2P7, GOLGA6L9, GPD2, GS1-114I9.3, H2AJ, H3P6, HABP4, HDAC5, HEATR6, HPCAL1, HSPB1, IFFO2, IFITM2, IGKV1D-8, IL18, ILDR2, IQGAP3, ITGA6, JMY, KBTBD11, KCTD12, KCTD17, KIF1B,
KIF5A, KIF5C, KLF13, KLHL21, KLK1, LA16C-306E5.2, LDLRAP1, LGALSL, LOC102724594, LPGAT1, LRRC20, LRRC8C, LUZP1, LY75, LY75-CD302, MAPK13, MARCHF8, MEGF9, MELTF, MEX3A, MRTFB, MT1X, MT2A, MTURN, MTUS1,
MXI1, MYB, MYH10, NAB1, NAV1, NBPF1, NBPF10, NCEH1, NCK2, NCOA1, NDFIP1, NDRG4, NECTIN1, NEDD4L, NEK3, NENF, NEO1, NFE2L3, NIPAL2, NKX3-1, NLRC5, NLRX1, NOTCH2, NREP, NRGN,
NRP2, NUTM2A, NXPH4, PACSIN3, PAK1, PAQR8, PARM1, PARP12, PDE4DIP, PEPD, PFKFB2, PHF2, PIEZO1, PKIA, PLCL2, PLEKHB1, PLS1, PODXL, PPFIBP1, PPP1R13B, PPP3CA, PRH1-PRR4, PRKCE, PRPF40B, PTGR3,
PTMS, PTPN12, QSOX1, RAP1GAP2, RAPGEF2, RBFOX2, RCAN1, RCAN3, RDX, RIMS3, RNF213, RP11-104G3.7, RP11-298I3.5, RP11-497H16.5, RP11-529K1.3, RP4-734P14.4, RTKN2, SCARB2, SELENON, SEMA4B, SEPTIN8, SESN3, SESTD1, SKI, SLC22A5,
SLC30A3, SLC44A1, SLC8A1, SMKR1, SMYD2, SORT1, SPATA20, SPINT2, SPR, SPTBN1, SPTBN2, SRPK2, ST8SIA5, STARD5, STK33, STOM, STRADB, STRIP2, STX3, SUSD3, SYTL2, TBC1D9, TDRD7, TDRKH, TECPR2,
TEX2, TFDP2, TGFBR1, THRA, TLN2, TMEM170B, TMEM184B, TMEM63A, TP53BP2, TPM1, TRAM2, TRERF1, TRIM9, TSC22D1, TTYH3, TUBB2A, UBE2E2, USP46, VDR, WDFY1, WDR17, WWC1, ZCCHC24, ZHX3, ZNF395

Down-regulated or lower (250):
ABRACL, RP11-468E2.2, LAMTOR3, DHCR7, LSM6, MED30, KDM1B, SLC25A33, PCGF6, BCL2L1, CEMP1, ZNF709, ATF5, H3C2, JKAMP, CDK7, TPMT, ATP11B, EIF2S2P4, NCF1B, COQ10B, UBE2J1, RP5-850E9.3, UTP15, LTA,
ZFYVE21, FDFT1, NCF1, JUNB, SLAMF1, RAB5A, AC129492.1, ACAT2, EXOSC9, MELK, EIF4E, CD53, FGFR1OP2, VASP, CMTM6, IDI1, HEMGN, USP12, ZACN, FZD4, ZNF791, SMN1, CTD-3105H18.4, SERINC1, GPR180,
RSPRY1, CERS5, PLEK, SLC16A6, FAM91A1, SBDSP1, CTD-2021K4.1, UTP18, HACD2, TMEM64, SBDS, SRP19, RNASET2, FNBP1, ZNF614, TRAF4, U2AF1, ABRAXAS2, SEC23A, RP5-864K19.6, MIER1, CCNC, VAMP3, ANAPC10, FCRL1,
LSM1, UFD1, EIF1AY, ZNF680, CREM, NAMPT, HLA-DOB, EID3, MCAM, PTPN6, LSM5, SREK1IP1, POLR3F, SPTY2D1, C12orf75, UBA6, MRPL13, CTD-2192J16.20, PHF5A, MYO1C, TPM4, MAPK6, CBFB, ZSCAN32, MRPL39,
RP5-994D16.12, BLOC1S5-TXNDC5, PDCD10, MFSD8, FAM8A1, BIRC3, CCNE2, RLF, TRIP10, BASP1, EMC3, LTB, ZNF486, SERF1B, TMEM67, STK17B, SMARCAD1, HMGCS1, RP11-613M10.8, SQLE, SYNGR2, TRAPPC13, ATP6V0A1, STK17A, SPOPL,
NFKBIA, MRPL22, CHAC2, DCUN1D5, CYP51A1, DCPH1, ATP5MK, PHTF2, ASMTL, MCUB, GPR82, NANP, GOLT1B, ZNF8-ERVK3-1, ZNHIT3, TLR1, TNF, AC097374.2, C1D, BCCIP, SNX10, LSM12P1, ZNF260, H2BC18, ZNF100,
SAR1A, RAB3GAP2, PLPP5, CTD-2545M3.6, FERRY3, MSMO1, NMD3, POLR3G, HVCN1, S100PBP, NUP54, CYBB, SEMA4A, CD46, RAB18, CENPI, ARPC5L, TXNDC17, NCF1C, LMBR1, IGLV2-8, LAT2, BPNT1, NFKB1, VPS37A,
SELENOI, SNIP1, BCAP29, SNRNP27, RELB, RIT1, ZUP1, RALA, LRRC40, ARL8B, TWF1, CPNE3, SELENOT, ARPC1B, NIPA1, TXNDC9, SAR1B, ARL5B, EBF1, SOCS4, HMGCR, HSD17B12, TMEM87B, NUP160, LGALS1,
NT5C3A, ZNF559-ZNF177, GGT1, INSIG1, YIPF2, ABITRAM, PALB2, RLIG1, IFT25, YAF2, STAP1, GPR18, IMPA1, ARF4, AC243687.1, CD83, KBTBD8, SNAPC1, CD40, LYPLA1, ABCA11P, MOB4, PLEKHA2, DIS3, KLRC4-KLRK1,
TMF1, ZNF595, FIP1L1, RIOK3, NFKB2, ETF1, MKNK2, GRAP, DPM1, CENPK, MAPK9, PLEKHA3, CCPG1, POLB, NDUFB3, SRP54, ICAM1, RRAS2, CCDC28B, MZT1, PPAT, RGS13, AC010970.2, RP11-45M22.4, DUSP6
